# ICE1

Organism: Homo sapiens
Source: CM4AI KOLF21J CRISPRi Gene Perturbation Atlas, Harmonizome

Up-regulated genes (286):
A2M, ABCA5, ABCC11, ABCC6, ABCC9, ABLIM2, ACE, ADAM11, ADAMTSL5, ADCY4, ADGRD1, ADRA1D, ALDOB, ALG10B, AMIGO1, ANGPTL4, ANKRD65, AOC3, APOBEC4, AQP1, ARMC12, ASCC3, ATOH1, ATP6AP1, ATP6V1G2,
BAX, BCO1, BLNK, BTN1A1, C11orf16, C11orf96, C13orf46, C1orf146, C1QL2, CABCOCO1, CABP5, CACNA1F, CAMK1G, CATSPER3, CCR9, CDH7, CDK2AP2, CELSR1, CFAP65, CHAF1B, CHRNA1, CIBAR1, CIP2A, CIT, CKAP4,
CLDN23, CLEC4D, CLEC6A, CLIC6, CLUL1, CLYBL, CNBD2, CNNM4, COL15A1, COL23A1, COL9A2, COMMD4, CPA2, CRHR1, CYP2C18, CYP4Z1, CYSRT1, DAW1, DES, DHH, DMP1, DMTN, DOC2B, DPRX, DRC1,
DVL2, EIF2AK1, ELF4, ENTPD8, ESPNL, ETV3L, FAIM2, FAM171A2, FAM177A1, FAM209B, FFAR4, FGD2, FGD5, FGF20, FHAD1, FKBP1C, FMO3, FOXI3, FOXN4, FRMD1, FSD2, GABBR2, GABRA4, GABRR1, GAD1,
GCM1, GDPD4, GEM, GFAP, GLT6D1, GNA15, GOLGA7B, GOLGA8H, GOLGA8Q, GPR75, GUCY2D, GYPE, H2BC11, H4C14, HCK, HGD, HSPA1L, HYPK, IFI44L, IFT74, IGF1, IKBKG, IL17D, IL20RA, INAFM1,
INSYN1, ISL2, ISLR2, IVNS1ABP, KCNAB3, KCNJ13, KIF3C, KRTDAP, LAIR1, LAMP3, LCK, LCN12, LDLRAD2, LEP, LGALS4, LGALS9, LLGL1, LOC124904542, LOC124906010, LPO, LRRC26, LRRN4, LST1, MAPK7, MBLAC1,
MC5R, MCCC2, MESP1, MMP3, MOGAT1, MPL, MYL7, MYLK2, NGB, NHERF4, NKRF, NOD2, NOS3, NPIPB15, NR4A3, NRROS, NT5DC4, NTN5, OAF, OR2B2, OR2B6, OR56A4, OR5A1, OR7D2, OR9A4,
OTOF, PCDH17, PCDHGA11, PCIF1, PCSK1N, PDE4D, PDE6G, PDYN, PIK3CD, PITX3, PIWIL3, PKLR, PLA2G15, PLCD4, PLIN1, PRDM16, PRKD3, PROZ, PRPF3, PRPH2, PRSS57, PSMC2, PTCHD4, PVRIG, RAD51AP2,
RAET1E, RAMP1, RAPGEF1, RBM20, RBM44, RDH8, REPS1, RGS22, RHCE, RNF227, ROPN1L, RRH, RTBDN, RTP3, SAA4, SAXO4, SAXO5, SBK2, SBSN, SCEL, SCGN, SCIMP, SCNN1B, SCRG1, SDSL,
SEMA3F, SFRP5, SGCZ, SIRPB2, SLC13A5, SLC14A1, SLC15A5, SLC23A1, SLC45A2, SLC9A9, SLX1A, SMIM43, SMTNL1, SOX14, SPDL1, SPMAP2L, SPNS2, STMN4, STX11, SUFU, SUN3, SYNDIG1L, TAF5, TAS1R3, TBX10,
TCEA3, TDRD9, TEKT3, TEX12, TEX9, TMPRSS11A, TMPRSS15, TNFRSF11A, TNFRSF13B, TNFRSF9, TNFSF13, TPSG1, TRAF3IP3, TRDN, TRIL, TRIM42, TRIM72, TRMO, TSGA13, TSPAN8, TTLL2, TTLL7, UAP1, UCMA, UTS2B,
VWA1, WDR43, WFDC5, WNK4, ZBTB46, ZEB2, ZNF208, ZNF286A, ZNF551, ZNF649, ZNF79
